Increased drug resistance in 22Rv1, Olaparib 10.0 µM
Homo sapiens, BioGRID ORCS

KO of the hit gene results in increased resistance to Olaparib

Cells: 22Rv1 (Prostate Cancer Cell Line)
Setup: Drug Exposure, 28 Days, Olaparib 10.0 µM
Phenotype: response to chemicals
Library: Liu Human CRISPR Knockout Library (CRISPRn H1 H2, H1/H2) (CRISPRn, knockout, Cas9)
Format: Pool, positive selection
Genes scored: 222
Analysis: MaGeckFlute
Study: Tsujino T (2023), PMID 36650183

Hits (222):
TP53 PARP1 CHEK2 KLHL15 USP28 METTL5 EIF3A YLPM1 RBM47 EMC3 BRAF YTHDF3 AQP3 RB1 TASP1 KCTD5 HAUS3 MED13 CCDC47 S100A7P3 ADGRF1 SIRAL1 ZNF592 ROPN1L PNMA3
SC5D CASZ1 GPATCH1 FGF10 FCGR3A MPG EMC6 PHTF2 SELENOT NUP88 MED13L TMC1 EEF1AKMT2 RAF1 GOLIM4 NFAT5 TP53BP1 CRKL HMGA2 BRD7 MAPK1 WDR5 ADPRS C1QBP B3GLCT
SCLT1 CACNB2 PCSK5 HBS1L TNN DAPL1 CAMKMT PSMA3 H4C12 MAFA ZNF155 MED6 ZNF706 KIF14 COL17A1 CCDC175 TMEM254 CDKN1A EMG1 EHF HSP90B1 PFDN4 GNAT1 WDR20 ZNF117
TUBGCP5 CEP135 SOS1 PPP1R15B GABARAP XPO6 COMMD1 UBXN4 DPM1 SCN10A EMC7 OXCT1 OR52I1 PRKACA CCDC160 S100G ATMIN SPACA5 CCDC6 ZCRB1 OR8H1 SUGP1 OR6K6 DOK6 HTATSF1
NCOA2 SCN7A AIFM2 OR5D14 SMN2 PLOD2 TMEM164 PPIE HNRNPDL MAD1L1 PIGP CNR1 GAB1 TRMT10C INTS10 MEGF6 TECR PINK1 MSX2 TTLL11 CACNA2D1 BMP5 HLA-DRA STOX1 IFIT1B
CFAP251 CTAGE6 SNX12 CDKN2A USP3 PFN4 SCML2 HBEGF FBXO42 SNAP23 GPR132 BLTP1 ZNF790 SCO1 MLLT6 LONP1 ASCL2 TRMT11 RND1 MUC7 OR5P3 P2RX6 ZNF347 GMEB1 SLX4IP
PIGA EP300 EGFR NLE1 DDI2 SQOR TMEM132A AKR1C3 FGD6 DTNBP1 ASB4 GPR45 KEAP1 ATP7A NAP1L3 ZC3H18 PIGM SSNA1 NR1H2 KCNH8 ZNF705A CHST9 ZNF423 ZNF260 UBE3C
MMGT1 DNAJC18 KLRF1 RUNX1T1 LEPR PKMYT1 MAP3K2 PRKAA1 NR4A1 TEX10 AIG1 MED17 MED16 IL18 CUL4B ZNF507 DNAJC15 CAV1 RBM27 ADAMTS20 EPRS1 AFF4 RBBP6 SH3PXD2B EMC4
FGFR1OP2 IFRD1 SCAPER SS18 TCP10L SPATA7 CDV3 CYB561A3 TENT5A TMEM243 MEN1 GLYATL3 SHTN1 PLXND1 KDF1 SPRTN PCDHAC2 GHRHR RERG TADA3 CEP162 IFT20
